# LJP008 HA1E 24H-entinostat-3.33

Organism: Homo sapiens
Source: Enrichr library LINCS L1000 Chem Pert
Set type: genes differentially expressed after treatment with a drug or compound
Resource: https://clue.io/

Up-regulated or higher (111):
IL1R2, COL11A1, IER3, INHBA, RTN2, SULF1, VNN1, CA12, HEBP1, CDA, EFEMP1, IFI6, HS3ST1, STOM, MAN1A1, GAS1, FGFR2, ADGRG6, PTN, CYP3A5, EEF1A2, NQO2, REEP1, F12, STAT1,
FRZB, ARHGAP29, JAG1, RABGAP1L, PALLD, LTBP1, FOLR1, PAPSS1, RPS6KA1, FYN, AQP3, SEL1L3, TXNRD1, BAMBI, TIPARP, RAPGEF2, MGLL, MTUS1, ATF3, CAV2, CHAC1, CDKN1A, DOCK9, SDC2, ARL3,
ISG15, KIAA0040, MAN1C1, POSTN, TXN, CAMK2N1, PLIN2, DDIT4, ARHGAP32, MMD, CFH, H1-2, RAB31, WDTC1, CLC, COBL, SLC1A1, PMEPA1, CYP26B1, ADGRG2, ADGRE5, CFD, ABCC3, FBLN1, BTG1,
PRG2, GULP1, GREM1, TSPAN13, HOXA5, TPST2, SKAP2, LIPA, USP6NL, TCF7L2, SPRED2, TFRC, HERPUD1, PPARG, ABCG2, PERP, ITM2A, SFRP4, OSBPL3, HEY1, RAP1GAP, ALOX5AP, SLC26A2, MFAP2, VPS28,
FLRT3, SLC39A8, FAM107A, IDS, ID1, SERPING1, NMU, IER5, ASNS, CHST15, TIMP3

Down-regulated or lower (55):
ACP3, ADI1, AK4, AKT1, AZGP1, BHLHE41, CBR3, CCDC92, CCL2, CEP15, CFB, CLDN3, CPE, CXCL13, DNAJB2, DOCK10, ESR1, FARP1, FIS1, FKBP11, FOSL1, GBE1, HACD1, HMG20B, IFRD2,
ILF3, IRAK1, KLK11, KRT14, KRT17, LAMP1, LOX, LTF, MICALL1, MOK, MSMB, MYO5C, NKX3-1, NME4, PDZK1IP1, PLTP, PTK2, PTS, QPCT, RAB38, SELL, SFRP1, SLC16A3, TM4SF1, TNC,
TXNDC9, WDR7, XIST, YME1L1, ZBTB38
